LJP005 SKBR3 3H-crizotinib-0.12
Homo sapiens, Enrichr library LINCS L1000 Chem Pert

Set type: genes differentially expressed after treatment with a drug or compound
Resource: https://clue.io/

Up-regulated or higher (50):
ADORA2B, AKR1C1, AKR1C2, AKR1C3, BEX1, C5AR1, C6orf62, CEACAM5, CFD, CFI, COLEC12, CPVL, DKK1, EMP1, F13A1, FADS2, FEZ2, GPRC5B, HNMT, JUN, KRT6B, LEF1, LGALS4, LYZ, PALMD,
PCDH9, PDGFD, PERP, PLAT, POLE2, PPARG, PTX3, RGS5, S100A9, S100P, SELENOP, SERPINA1, SNAI2, SPRR2B, SPRR3, SPRY2, TM4SF1, TMEM176A, TMEM176B, TPM4, TSPAN8, TXNIP, XIST, ZFPM2, ZNF395

Down-regulated or lower (32):
- ACTA2 (actin alpha 2, smooth muscle)
- CADM1 (cell adhesion molecule 1)
- CD24 (CD24 molecule)
- CDH1 (cadherin 1)
- CKB (creatine kinase B)
- COL11A1 (collagen type XI alpha 1 chain)
- COL15A1 (collagen type XV alpha 1 chain)
- DAPK1 (death associated protein kinase 1)
- FAS (Fas cell surface death receptor)
- GAS1 (growth arrest specific 1)
- GGCT (gamma-glutamylcyclotransferase)
- GLS (glutaminase)
- GPM6B (glycoprotein M6B)
- IGHM (immunoglobulin heavy constant mu)
- LGALS1 (galectin 1)
- LMO4 (LIM domain only 4)
- LUM (lumican)
- MMP12 (matrix metallopeptidase 12)
- MYLK (myosin light chain kinase)
- NLRP2 (NLR family pyrin domain containing 2)
- NXN (nucleoredoxin)
- PAEP (progestagen associated endometrial protein)
- PENK (proenkephalin)
- PLK2 (polo like kinase 2)
- PROM1 (prominin 1)
- RAD51C (RAD51 paralog C)
- RGS1 (regulator of G protein signaling 1)
- RUNX3 (RUNX family transcription factor 3)
- SCUBE2 (signal peptide, CUB domain and EGF like domain containing 2)
- STAT1 (signal transducer and activator of transcription 1)
- STOM (stomatin)
- TSPAN13 (tetraspanin 13)
